Organism: Homo sapiens
Source: Enrichr library LINCS L1000 Chem Pert
Set type: genes differentially expressed after treatment with a drug or compound
Resource: https://clue.io/

Up-regulated or higher (81):
FOS, GRN, PAWR, NPDC1, MMP7, AMIGO2, CD200, SAT1, RAP1GAP, CD44, ERBB3, MVP, HBP1, NOP53, H2AC6, PKD1P1, TNS3, WDR45, TPP1, HSD17B11, MTUS1, CST1, CDK5RAP3, NUPR1, HSPA2,
RALGDS, POLR1D, VAT1, CD163, C1QB, N4BP2L1, SELENOP, PIK3IP1, EIF4B, C1QA, IGBP1, EFNA1, TSC22D3, RPL31, CCNG2, NEAT1, ZNF586, MGLL, FOXO4, ANKRD36B, SMAD3, SNHG32, YPEL5, LXN, ADM,
KLHL24, XIST, ATP9A, SOX4, PNMA2, CALCOCO1, MXI1, MAP2K5, DHRS3, INHBB, CTDSP2, ST6GALNAC2, FBN2, IGFBP7, DUSP1, LOC399491, HMOX1, LETMD1, S100P, ERBB4, ZNF277, SPRY1, HLA-E, NPIPA1, GPNMB,
ZNF91, NDRG1, H1-0, LGALS8, DSP, CEACAM6

Down-regulated or lower (75):
ASF1B, ATAD2, BID, BRCA1, C3, CCNA2, CCNE2, CDC25A, CDC42, CDC6, CDK1, CDK2, CHEK2, CHORDC1, CLU, CSE1L, CTPS1, DCXR, DTL, FEN1, GINS1, GINS2, GLIPR1, GMNN, H2AX,
HAT1, HSPA14, HSPA8, HSPB8, LRRC59, LTF, MAK16, MCAM, MCM10, MCM5, MELK, MYBL1, MYBL2, NME1, PBK, PCLAF, PCNA, PNP, POLR3K, PPIF, PSMD11, PTGDS, RAD51C, RANBP1, RFC3,
RGS2, RPA3, RRM1, RRM2, SDF2L1, SEC22B, SERPINA1, SFN, SKP2, SMCO4, SNRNP25, SNRPD3, SRM, STRA13, SUV39H1, TENT5A, TFRC, TMEM47, TNC, TPSB2, TRIP13, TUBA4A, TUBG1, VRK1, ZWINT

Set: LJP005 MCF7 24H-NVP-BEZ235-0.12
